# ITPR1 knockdown 96h MCF7

Organism: Homo sapiens
Source: Enrichr library L1000 Kinase and GPCR Perturbations
Set type: genes differentially expressed after knockdown, knockout, mutation or overexpression of the named gene
Resource: https://clue.io/

Up-regulated or higher (300):
SPAM1, KCNB2, OR10H1, ULK4, SOX1, OR2F2, PECR, DPH5, PON1, PDE11A, LRIT1, MYH15, CLCN3, MYO3A, PCDH12, LOC400084, CAPN9, HCG4B, FAM120C, EDA, H3C11, TACR1, FOXD3, DGCR6L, H4C7,
SPMAP2, EPS15L1, NPBWR2, RPL7, ANKRD53, CHRNB3, MLLT10, ACACB, KIAA0509, HR44, TCL6, DMD, CREBL2, CHRNA4, NMUR1, PAK1, SSX7, GPR32, GFRA4, NOTCH1, PACC1, MYH13, DEPDC5, PRO2964, ADAM30,
KLF8, PCDHGC3, LRRC3, OR2J3, GRM1, GHRH, LOC220077, GALNT8, DKFZP547G183, CCDC177, ACAP2, ANKRD6, TMEM70, GJA9, NFKB2, TAS2R3, SH3BP5, PRLR, CABP2, TICAM1, OR3A1, PRDM5, DUX4L8, EPB41L4A, TEF,
SPIDR, SMIM2, LOC100507619, AAGAB, GRIN2B, KRTAP1-3, HES2, CARD14, TSHB, PDK2, ADCY2, PRR5L, PTGDR2, NPY2R, AFDN, LCOR, MAU2, E4F1, CRHR2, TEX15, GH2, PIWIL2, PXMP2, DOCK6, MC3R,
PCDHGA11, KIF25-AS1, SCRT1, NME8, LY6G6E, PAX4, CAMK1G, TRBV10-2, EPAS1, TAS2R9, FSCN2, LRRN2, LGALS13, FETUB, GPR68, MLLT1, CCL11, OR7C1, ZNF500, DIAPH2-AS1, CHRNB4, TRIM48, ZNF780B, B3GALT1, MOS,
MAP3K7, OR2J2, ZNF224, CACNG1, CCT8L2, KRT37, RIC3, ADRB3, THPO, DCLK2, ADAMTS6, PDE6H, PPARA, SPINT3, GABRB2, TECTA, MAMLD1, DKFZP434C153, PLSCR2, ARPIN, MTRF1L, SLC8A1, ETV3, KIAA1654, CHAT,
GLRA1, GARNL3, GTPBP2, AKAP8, CNGB1, TACR3, GAS8-AS1, BRSK2, FGF5, OPN1SW, PTTG1, WRNIP1, GPR173, NR2E3, EPHA5, SCAI, CACNA1E, FRMPD1, TNNI3, SARDH, HCN4, NTF3, TAS2R13, ANKRD34C, KCNC4,
IL5RA, CROCCP3, KIAA1549L, VENTXP1, RRN3P1, PPP4R4, NAGLU, PITPNM3, NDUFV2, HOXB8, PDPN, GLI2, XYLB, PKD1L1-AS1, CDIP1, MAGOH2P, SPATA6L, MLXIP, PAX3, HIVEP3, MRPL41, ADAM18, ZNF440, RBMY2FP, NUDT7,
NRG2, ACOX2, DLGAP2, ADAM7, PNPLA4, CFAP46, PPY2P, NPHP1, GUCY2F, OR10H2, TTC22, CEP41, GCNT4, F2RL3, IFNA16, SFSWAP, CBFA2T3, SHANK1, FGF22, CLDN16, EPB41L5, USE1, BCO1, SPRED2, BMP10,
LOC100507164, CXCR4, NOVA2, GABRQ, MMP27, NTN1, B3GALT5, AIRE, AVPR1A, USP34, BPY2, HCRTR2, SMCP, NUCB2, SLC22A13, XCR1, NPY6RP, FLJ11292, RAD52, GNRHR, HS6ST1, SOX14, CNTN5, OCM2, CYP2U1,
EEA1, ALX3, ATRX, IL36G, TRD, HCRTR1, SIPA1L3, ANO2, OCLM, SLCO2B1, PRKG1, LHX1, NYX, SLC28A2, PREX2, PPBPP2, COL4A1, TAS2R4, SEC14L3, C5AR2, MRPS18C, THRB, FRAS1, POLR1HASP, GJA5,
OR2B6, MYBPH, ABCC9, OR51E2, ZNF221, ARFGEF2, NUMA1, LOC441204, TAS2R7, CBX2, ICAM5, FAM90A1, ABCD1, TAAR5, IFNA1, NEUROD2, LOC92249, GRK2, CEP162, RPGRIP1, CDKL1, COMMD10, SMG7-AS1, PCDH17, S1PR5

Down-regulated or lower (300):
AARSD1, ABCB7, ADAP1, ADRA1A, AFG3L2, AGL, AGRN, AMBRA1, ANKRD40, APBB1, ARFGAP2, ARIH2, ARL2, ARPC5, ASNSD1, ATAD3A, AURKAIP1, B3GAT1, BDH1, BIRC5, BLTP3B, BLVRA, BMS1, BNIP1, BRD3OS,
BRF1, BTC, C14orf93, C3orf18, CAMK2G, CAPN6, CASP8AP2, CCDC28A, CCDC85B, CCDC9, CCND1, CD8B, CDC25A, CDC42EP2, CEP250, CEP63, CEP85, CHRD, CKAP5, CLCN1, CLDN14, CNOT7, CNOT9, COA1, COG4,
COPB2, COPS2, CORO1C, COX10, CPS1-IT1, CRYBB2P1, CYB561, CYBC1, CYP2C18, DBR1, DCAKD, DCUN1D1, DDX18, DDX19A, DDX23, DDX28, DLGAP1, DMAC2, DNAJC16, DNAJC8, DNPEP, DOC2B, DOLK, DPH2, DRAP1,
DUS1L, DVL1, EHD1, EHD4, EIF3B, EMC8, ERBB3, EXOG, EXOSC4, EYA2, FAM86B1, FASTKD4, FBXO7, FEN1, FGR, FIS1, FLOT2, G3BP2, GABRG3, GATD3, GCAT, GJB3, GLB1L2, GLRX3, GNB5,
GOLGA7, GOLT1B, GPR27, GPR45, GRAP2, GRM7, GTF3C1, H2AP, H2BC15, HARS1, HARS2, HDAC7, HERC3, HLCS, HNF1B, HSD17B3, IARS2, ICMT, IFNAR2, IGF2BP2, INTS14, INTS15, IRGQ, KARS1, KDM2A,
KIF23, KMT5A, LARP4, LDLRAP1, LIN7C, LINC01565, LMNB1, LMNB2, LOC254896, LPAR2, LRFN4, LRP6, LYSET, MADD, MAK16, MAX, MBD3, MCM6, MIA2, MLEC, MLX, MNAT1, MRM1, MRPL9, MTHFS,
MUL1, MXD1, MYCBP, NAA80, NCAPH2, NDC1, NDUFAF5, NDUFV1, NFKBIB, NLRP2, NNT, NOL12, NOL9, NPLOC4, NR2F6, NRDC, NRF1, NSD1, NT5C, NUBP2, NUP153, NUS1P3, OGG1, OPA1, PAK6,
PARG, PARL, PARP6, PCCB, PCLAF, PCNA, PDIA5, PDK3, PDLIM4, PFKL, PI4KB, PIGH, PLA2G2D, PLLP, PML, POLDIP2, POLQ, POLR3K, PPEF1, PPP2R2D, PPP3CC, PRDX1, PREP, PRMT5, PRR7,
PSMB6, PSME1, PTBP3, PUS7L, PYCR1, R3HCC1, RAB1B, RAE1, RALB, RBM25, RCE1, RFC5, RIF1, RINT1, RLIG1, RNF8, RNPEPL1, RNPS1, RPAP3, RPIA, RPL39, RPLP1, RPS3, RRP1, RTCB,
SAFB, SBSPON, SDF2, SDHB, SELPLG, SEMA3D, SEMG2, SEPTIN7, SF3A1, SFMBT1, SFXN1, SLC11A2, SLC35C1, SLIT1, SLITRK2, SMYD5, SNX6, SORBS3, SPTAN1, SRRM1, SRSF10, STAG3L4, STRN3, STX10, SUV39H1,
SYDE1, SYNGR2, TARBP2, TCF25, TFDP1, TFDP2, TGFBRAP1, TMEM109, TMEM11, TMEM214, TMEM222, TMEM39A, TMEM97, TNF, TONSL, TOR1A, TP53BP1, TPM1, TPRA1, TRAM2, TRAP1, TRAPPC3, TRIM17, TRMO, TRMT1L,
TRMT2A, TRPC4AP, TSPAN14, TUBD1, UBB, UFM1, UIMC1, ULBP2, URB1, URGCP, USP20, USP7, VWA8, WAPL, WDR18, WDR4, WDR48, WDR83OS, XAB2, XPA, YIF1B, YTHDC1, ZDHHC18, ZNF639, ZWINT
